Organism: Homo sapiens
Source: Harmonizome dataset LINCS L1000 CMAP CRISPR Knockout Consensus Signatures
Set type: gene perturbation
Association: gene-gene associations by differential expression of gene A following perturbation of gene B
Measurement: gene expression by L1000 assay

Increased expression (249):
RB1, XIC, NIBAN1, GNAS, TXNDC9, HSPA1A, CEACAM6, CXCL8, ECM1, PLK2, DNAJA3, LMO3, FN1, RHOBTB3, TACSTD2, SGK1, DOCK9, ENC1, MT1X, TGFBR2, ZFP36L1, TFPI2, DYNLL1, S100A8, MAP7,
EFNB2, IL6ST, SCARB2, MMP7, QSOX1, NRGN, IGFBP4, TSPAN5, MALL, BASP1, SFTPC, MT1E, MAF, DHCR24, SFTPB, LIMCH1, TRPS1, IFI6, CHP1, TPD52L1, P2RX5, PFKFB3, PRG2, ELF5, SLPI,
CHI3L2, MED13L, BEX3, SFTPD, SLC38A1, MEF2C, TSPAN13, RND3, WASF1, SVIL, VWF, MET, MT1M, SMURF2, ZBTB16, NOTCH2NLA, PIK3R1, SFTPA2, LGALS3BP, ZNF148, TGFA, MAOA, VSIG4, AQP3, MYH11,
PHACTR2, PPL, ADGRF5, FLRT3, BPIFA1, SCG5, CHKA, NOTCH2, KIT, INPP4B, CEBPB, SYT17, SIRT3, TMED5, CACNA2D2, DEFA4, MRPS30, TCN1, WWC1, TGFB1, NBPF10, RGS13, ID1, PCSK6, HMGCS1,
ZBTB38, AQP4, NFAT5, AZU1, MT1HL1, PAX5, ST3GAL5, PIP, KCNS3, CD79B, CD9, S100A9, STK39, NUPR1, IGSF3, TGM2, NPY, HOPX, AQP1, LBH, RABGAP1L, DENND2D, RBL2, CX3CR1, KDM5A,
HMOX1, LCN2, GALNT14, CDC42EP3, HIRA, TPSAB1, GNG5, LRP2, NR2F2, SERPINB2, RAD23B, VAMP8, ELANE, MRTFB, MS4A3, EIF5A, ENDOD1, MKNK2, CREB3L2, SUCO, NEAT1, KLHL21, FABP4, MTUS1, BACH2,
RAB14, RFC5, OLFML2A, TYROBP, LTF, SLC24A3, ZNF211, TM4SF1, SLC75A1, CTPS1, NPM3, ATP7A, CCL15, NETO2, GYS1, TFPI, PLIN2, RNASE3, CD72, MSLN, SRPX, PRKD3, REEP1, HAUS3, HK2,
TENT5A, PROM1, CBS, TNIK, PDE8B, PLTP, CHI3L1, SP100, SLC34A2, FCN3, DDAH1, MAX, FOLR1, RBM34, SIKE1, DGKD, ZNHIT6, MPO, ENTPD4, CNOT4, CD22, SWAP70, POLR2A, CTBS, DCBLD2,
RAP2A, IGF1R, C3, MGP, CXCR5, CYP4B1, WSB1, NELL1, TSC22D1, IER5, DKK1, PIGK, HERC6, RGS4, MCFD2, OSMR, RETN, GSN, CITED2, RHOBTB2, CREBBP, HACD1, WASL, RABEP2, KCNJ16,
FOXO1, NPTX1, TGOLN2, NAV2, AMOTL2, ABCA3, HS2ST1, CIT, KRT18, FGG, KLF9, KMT5B, LYPLA1, BPI, LRRC8D, NRXN2, SPIN1, SMC1A, LRIG1, CD163, FLRT2, TPBG, ALOX5AP, CDK13

Decreased expression (250):
RPS4Y1, TLCD3A, EIF1AY, SRC, TSPAN8, PCK1, KDM5D, SLAMF7, SERPINB9, PUF60, COQ8A, ASRGL1, LGALS4, LGR5, ASPN, TMPRSS4, CD99, TUBB2A, SPON1, REG1A, BPHL, TOX3, SCGB2A1, ITM2C, SCGB1D2,
CXCL10, MMP12, GCH1, CXCL9, CA2, MXRA5, THY1, SERPINA5, ANG, SPINK1, STK10, COL6A2, ADA, XPO7, AKR1C3, MAP2K6, GAS2, FZD5, ALDOB, NQO2, CTSK, CCL20, H1-2, DCN, MUC16,
LRRC15, DDX3Y, COL5A2, PIR, IL15, MUC5B, FGL2, AOC1, TP53I3, PLCL2, INSM1, COL11A1, PDE4DIP, TFRC, CYP3A5, PAK1, SHTN1, CXCL11, SELENOP, CYP26B1, CRIP1, CHN2, TADA2A, BATF3, MSX1,
ECM2, IKZF1, HNMT, COL21A1, TMEM38B, PLEK, HLA-DQA1, PSMB9, CYCS, TFF1, OLFM4, MUC13, GATM, MYRF, ATF3, S100A7, TMEM176B, CALB1, CXCL14, GZMB, IL17RB, PALLD, CST1, CCR2, COL1A2,
FCGBP, ZNF589, COL3A1, P2RY14, CNPY3, HEPH, CDH1, DMAC2L, ECI2, IVNS1ABP, ID4, CD8A, LMCD1, CDH17, REG3A, CD200, UBE2E3, GPX2, ADAMDEC1, FERMT1, NFKBIE, CLIC5, LCK, VCAM1, IDO1,
NAP1L3, HOXB6, SLC25A6, RPS5, PAH, COL6A1, PLS1, CALML4, GZMA, CXCL5, KLF6, COL5A1, AKR1A1, HSD11B2, IL7, AZIN1, FEZ1, SATB2, MMP11, C2CD5, IGSF6, TNS3, UGT2B15, PERP, MPP1,
LOXL1, RARRES2, MEN1, APOL2, TNFRSF17, TFEC, ILF2, KCNN4, PTGES, CEACAM7, RAB4A, ITGA4, CD1E, HOXB2, GMDS, CDO1, PRDX4, PIPOX, SORBS1, PSMD10, SELL, REC8, C1QTNF3, ADH1C, GZMH,
INAVA, PDGFRA, DEPTOR, YWHAZ, CD48, DSE, HSD17B8, CASP10, ADIRF, GSAP, LGALS13, ADH1B, MUC4, DMXL1, NSMAF, ALDH5A1, PEX2, PDGFD, IRF1, APOM, GJB1, ENPP2, TNFAIP2, CGRRF1, PBLD,
TCEAL2, TMC5, S100A2, PECR, ABCG2, SKIC8, STX18, FKBP1B, HLA-DQB2, ALDH2, MMP10, CRYL1, UGP2, LSP1, UMOD, IL15RA, PRR5, IL10RB, DEFB1, RCAN1, ACKR3, RTN1, OLFML1, SLC25A1, CCL5,
ATP6V1B2, MME, G6PC1, MZB1, SLC4A4, CCNB1IP1, ERAP2, HOXB7, BBS4, LAIR1, ATP1B3, USP9Y, H2AC25, PLAU, PSMC3, F2RL1, CCR5, APOBEC3G, NANOG, PLA2G2A, PRUNE2, SRSF6, DIXDC1, ZC2HC1A, NAAA

Set: DPP9
dipeptidyl-peptidase 9. This gene encodes a protein that is a member of the S9B family in clan SC of the serine proteases. The protein has been shown to have post-proline dipeptidyl aminopeptidase activity, cleaving Xaa-Pro dipeptides from the N-termini of proteins. Although the activity of this protein is similar to that of dipeptidyl peptidase 4 (DPP4), it does not appear to be membrane bound. In general, dipeptidyl peptidases appear to be involved in the regulation of the activity of their substrates and have been linked to a variety of diseases including type 2 diabetes, obesity and cancer. Several transcript variants of this gene have been described but not fully characterized. [provided by RefSeq, Jul 2008] (NCBI Entrez Gene Database, 91039)
Link: https://ncbi.nlm.nih.gov/gene/91039
